5707885
Homo sapiens, DSigDB

Evidence: expression signature from Connectivity Map microarrays

Down in MCF7 cells (6):
CYP1B1, H1-3, IGFBP5, PRDM10, RET, SLC6A14

Up in MCF7 cells (56):
ACTB, APP, ASNS, ATF3, CHAC1, CLDN3, DDIT3, DDIT4, EGR1, ENO1, FOXO3, FOXO3B, GDF15, GEM, H2AC6, H3C10, H4C1, H4C11, H4C12, H4C13, H4C14, H4C15, H4C16, H4C2, H4C3,
H4C4, H4C5, H4C6, H4C8, H4C9, INHBE, INSIG1, KIF22, LDLR, MAFF, MT1F, NFIL3, NUPR1, PCK2, PICALM, PMAIP1, POLR2E, PPM1E, RNFT1, RRM1, SDHC, SLC7A11, SQLE, TBC1D3P1-DHX40P1, TMEM230,
TSC22D3, VAMP3, VEGFA, VLDLR, WARS1, WDR1

Down in PC3 cells (11):
RCC1, PIP5K1A, HAS2, ABCA1, PLPP3, PDE1C, IGFBP5, LMNB1, TXNIP, IL7R, HIRA

Up in PC3 cells (45):
CD55 DDIT3 DUSP5 PCK2 HSPA6 SLC1A4 CXCL2 MT1HL1 GDF15 FERMT2 AREG PPP1R15A GADD45A CEBPB SQSTM1 MT1X STC2 HERPUD1 MARS1 NFIL3 CHAC1 INSIG1 ASNS CXCL3 ATF3
H2AC6 NUPR1 APP WIPI1 KRCC1 PSAT1 NIBAN1 DNAJB9 CEBPG GK ATF4 PMAIP1 SLC3A2 DDIT4 TRIB3 CCNG2 LARP6 SLC7A11 CTH SLC30A1
